Gene list: SB-203580-7061
Species: Homo sapiens
Database: Harmonizome dataset CMAP Signatures of Differentially Expressed Genes for Small Molecules
Set type: small molecule perturbation
Association: gene-small molecule associations by differential expression of gene following small molecule perturbation
Measurement: gene expression by microarray

Increased expression (100):
DUSP6, SSPN, YIF1B, GLB1L, IFT122, KIAA0930, RER1, SPPL2B, ASB9, G3BP1, LRIG1, FHL1, ZNF500, NCOA2, ZNF230, VPS9D1, CC2D1A, PHLDB1, UBTD1, ADAP1, RPAP1, HOMER3, DLGAP4, PDLIM7, TIMM17A,
SYNGR1, CTDSPL, ZFAND6, UNC93B1, RAB3A, MGAT3, SLC48A1, GNB1L, NFAT5, CACFD1, SLC38A7, IL27RA, GRK2, KLHDC4, TEX264, ALKBH4, SPG21, FSCN1, UPF3A, C2orf68, ZNF117, RNF126P1, TMC5, KPNB1, HPN,
RIPOR1, TLN2, LOC399491, PPIA, CRY2, RGS12, DENND2B, AKAP17A, FOXO1, VDR, USP34, USP20, FLRT3, KRT75, ADCK2, LTBP4, HIC2, USP22, LOC202181, SLC4A7, DHX34, TSFM, ESRRA, POFUT1, TNFAIP3,
GPRIN2, OLFML3, TCF7, ACADS, ETS2, TULP3, PLCD1, SLCO3A1, HLA-DMA, KAT2A, NPR2, KCNAB2, RNASEL, PRLR, CHST10, ITGA2, LDLRAP1, GTF3C5, MLLT10, USP5, MMP19, TCTN1, IL4R, IRF5, ELF4

Decreased expression (98):
LMBR1L, ATF3, ALS2CL, CDK6, A1CF, CDH10, ZNF137P, TRAPPC14, R3HCC1L, SERTAD3, HCN4, SLC16A10, DNM1, CCDC68, NEK11, ANP32A-IT1, STT3A, CFAP44, DEPDC5, ADCY7, WLS, TRDMT1, PITX2, EGFL7, TOMM22,
UBE2L6, MORN1, LZTS3, HERC5, SLC17A2, GALNT12, WNT2, CCDC121, MVP, CYBA, ABHD17B, AMPD1, FKBP5, TRAPPC11, PDE9A, SAYSD1, FADS2, TRAF6, BAGE, APOLD1, ERN1, PGGT1B, MUL1, CDH18, DGAT1,
DMTN, ZNF10, SAMHD1, FRMD1, MAGEA5P, DRC8, RAB40C, PNRC1, VCPIP1, B3GNT2, HNRNPA3P1, CD80, ADPRM, PCDHGB5, PTPRS, TMEM242, PRRG1, SH3TC1, POLL, FGF13, AGPAT3, IGLV1-44, CYB5R1, PACS1, OSMR,
ARHGEF28, CACNA1H, PLEKHF1, SP1, KLHL25, TRIM36, PGGHG, SEPHS2, SYCP2, CENPQ, HDAC11, JMJD4, CD302, HEY2, NECTIN3, PTGER2, HSPA1L, LARP6, ASPHD1, SYNC, SUN2, STAG3, SH2D3A
